soman 7305 rat GSE13428 sample 2633
Rattus norvegicus, Enrichr library Drug Perturbations from GEO

Study: GSE13428
Set type: genes differentially expressed after treatment with a drug or compound
Resource: http://www.ncbi.nlm.nih.gov/geo/

Up-regulated or higher (500):
A2m, Aadat, Abca1, Abcg3l1, Abcg3l4, Acadl, Ace, Acp5, Acss1, Adamts1, Adamtsl4, Adgre1, Adgrl4, Adm, Aebp1, Ahnak, Alb, Alox5ap, Alpk3, Angpt2, Anxa3, Apobec1, Aqp1, Arhgap30, Arhgap45,
Arhgap9, Arhgdib, Arl11, Arpc1b, Aspa, Atf3, Axl, B2m, Bcl2a1, Bin2, Blnk, Bst2, Btk, C1qa, C1qb, C1qc, C1r, C1s, C2, C3, C4a, C5ar1, C7, Capg, Card9,
Casp1, Casp4, Ccdc125, Ccl2, Ccl3, Ccl7, Ccn2, Ccr5, Cd14, Cd22, Cd300a, Cd37, Cd40, Cd44, Cd48, Cd53, Cd63, Cd68, Cd74, Cd86, Cdkn1a, Cdkn1c, Celsr1, Cfb, Cfd,
Cfh, Ch25h, Chi3l1, Cldn2, Clec12a, Clec4a3, Clec7a, Clic1, Cltrn, Cmtm3, Cmtm6, Cmtm7, Cndp1, Cnr2, Cntf, Coch, Col1a2, Col3a1, Col8a2, Colec12, Comt, Cp, Csf1r, Csf2ra, Csf3r,
Csrnp1, Ctsc, Ctsd, Ctse, Ctsh, Ctsl, Ctsz, Cttnbp2nl, Cxcl1, Cxcl10, Cxcl11, Cxcl16, Cybb, Cyp2d1, Cyp4f4, Dab2, Dhx58, Dnase2, Dok1, Dtx3l, Dusp1, Edn1, Eif2ak2, Emp3, Endou,
Epsti1, Eva1b, Evi2b, F10, F3, F5, Fam111a, Faxdc2, Fbln2, Fcer1g, Fcgr1a, Fcgr2b, Fcgr3a, Fermt3, Fes, Fgd2, Fgl2, Fhl3, Fkbp10, Flna, Fmnl3, Fmod, Fn1, Folr1, Fos,
Fosb, Fuca1, Fxyd1, Fxyd5, Gadd45a, Gadd45g, Gal, Galc, Gbp2, Gbp4, Gcnt2, Glb1, Glipr1, Glycam1, Gmfg, Gna15, Golm1, Gpnmb, Gpr84, Gpsm3, Grn, Gsap, Gsdmd, Gsta4, Gusb,
HIST1H4B, Hbegf, Hck, Hcls1, Hcst, Herc6, Hhex, Hmgb2, Hmox1, Hopx, Hspb1, Icam1, Id3, Ier3, Ifi27l2a, Ifi30, Ifi35, Ifi44, Ifi44l, Ifit2, Ifit3, Ifitm1, Ifitm2, Ifitm3, Ifngr1,
Igfbp2, Igsf1, Igtp, Il10rb, Il13ra1, Il17ra, Il18, Inpp5d, Irf1, Irf5, Irf7, Irf8, Irgm, Isg15, Isg20, Itgal, Itgam, Itgb2, Itgb3, Itih3, Junb, Kcnk13, Kcnn4, Klf4, Klhl6,
Kmo, Lamb2, Lamp2, Laptm5, Lcat, Lcn2, Lcp2, Lgals1, Lgals3, Lgals3bp, Lhfpl2, LOC100362543, Card11, LOC100363783, LOC100365106, LOC100365207, LOC100366216, LOC100910973, LOC100912446, Fcgr2al1, LOC500013, Tcim, LOC686862, LOC687856, LOC688090,
LOC690768, Lox, Lpar6, Lpxn, Lrg1, Lrrc32, Lsp1, Ltbr, Ltc4s, Ly86, Ly96, Lyl1, Lyn, Lyz2, Maff, Mall, Map3k1, Map3k8, Mapkapk2, Mdk, Mef2c, Mertk, Mfrp, Ifgga2l1, Vsir,
Mgmt, Mgp, Mgst1, Mlc1, Mmp9, Moxd1, Mrc1, Ms4a6a, Ms4a6bl1, Msn, Mt1a, Mt2, Mtmr10, Mvp, Mx1, Mx2, Mxra8, Myd88, Myo1f, Naaa, Naglu, Nckap1l, Nfe2l2, Nfkb2, Nfkbia,
Niban2, Npc2, Npy, Nt5dc2, Nt5e, Nuak2, Oas1a, Oas1i, Oasl, Ocln, Ogn, Olfml3, Olr1, Omd, Otulinl, P2ry12, P2ry6, Nupr1, Parp10, Parp14, Parp9, Pax6, Pdk4, Pdlim1, Pdlim2,
Pdlim4, Pdpn, Penk, Pgghg, Phf11, Phyhd1, Piezo1, Pik3ap1, Pla1a, Pla2g3, Pla2g4a, Pla2g5, Plac8, Plau, Plcd1, Pld4, Plek, Plekha4, Plin2, Plin3, Plin4, Plp2, Plxnb2, Pnpla2, Ppp1r15a,
Ppp1r18, Ppp1r36, Prkcd, Pros1, Psmb8, Psmb9, Ptbp1, Ptgs2, Ptpn18, Ptpn6, Ptprc, Ptprcap, Pycard, Rab13, Rab32, Rac2, Rassf4, Rbm3, Rbm47, Rbp1, Rbp4, Rcsd1, RGD1309362, Erbin, Rgs1,
Rhoh, Rida, Rig1, Rin2, Rin3, Ripk2, Ripk3, Rnaset2, Rnf213, Rnf6, Rsad2, RT1-A3, RT1-Bb, RT1-CE12, RT1-CE5, RT1-Da, RT1-Db1, RT1-DMb, RT1-N1, RT1-S3, RT1-T24-4, Rtp4, Runx1, S100a3, S100a4,
S100a6, S1pr3, Samd9l, Sbno2, Scpep1, Sdc4, Sec23b, Serpina3n, Serpinb1a, Serping1, Sgpl1, Sh2b2, Sh3bp2, Sh3rf1, Sh3tc1, Shc1, Skap2, Sla, Slamf9, Slc13a4, Slc15a3, Slc2a5, Slc6a20a, Slc7a7, Slco1a5,
Slfn3, Slfn9, Slfn2, Smpdl3a, Sostdc1, Sowahc, Sp110, Sp140, Spint1, Spp1, Srebf1, Srgn, St14, Stat3, Stat4, Sting1, Stk10, Stom, Sult1a1, Syngr2, Tbxas1, Tcn2, Tec, Tep1, Tfpi2,
Tgfb1, Tgif1, Tifa, Tifab, Timp1, Timp2, Timp3, Tnfaip8l2, Tlr2, Tlr7, Tmbim1, Tmem106a, Tmem123, Tmem140, Tmem176a, Tmem176b, Tmem252, Tmem37, Tnfrsf12a, Tnfrsf19, Tnfrsf1a, Tnfsf4, Tor3a, Tp53i3, Tpm4,
Trem2, Trh, Trim25, Trim34, Trim5, Trip6, Tsku, Tspan4, Tspan8, Tspo, Ttr, Txnip, Tyrobp, Ube2l6, Ugt1a7c, Unc93b1, Upk1b, Usp18, Vamp8, Vat1, Vav1, Vim, Zbp1, Zfp36, Zfp36l1

Down-regulated or lower (100):
- Acat2 (acetyl-CoA acetyltransferase 2)
- Acot13 (acyl-CoA thioesterase 13)
- Adra1d (adrenoceptor alpha 1D)
- Ajap1 (adherens junctions associated protein 1)
- Alas2 (5'-aminolevulinate synthase 2)
- Alox15 (arachidonate 15-lipoxygenase)
- Ankrd24 (ankyrin repeat domain 24)
- Aqp11 (aquaporin 11)
- Arg1 (arginase 1)
- B3gat2 (beta-1,3-glucuronyltransferase 2)
- Bhlhe22 (basic helix-loop-helix family, member e22)
- Cacnb3 (calcium voltage-gated channel auxiliary subunit beta 3)
- Cbfa2t3 (CBFA2/RUNX1 partner transcriptional co-repressor 3)
- Ccl27 (C-C motif chemokine ligand 27)
- Cd3e (CD3 epsilon subunit of T-cell receptor complex)
- Cdc25b (cell division cycle 25B)
- Cdc40 (cell division cycle 40)
- Cenpv (centromere protein V)
- Chrm3 (cholinergic receptor, muscarinic 3)
- Chrm4 (cholinergic receptor, muscarinic 4)
- Creg2 (cellular repressor of E1A-stimulated genes 2)
- Cyp51 (cytochrome P450, family 51)
- Dcun1d2 (defective in cullin neddylation 1 domain containing 2)
- DDIT4L2
- Dgkg (diacylglycerol kinase, gamma)
- Dusp9 (dual specificity phosphatase 9)
- Eif4e3 (eukaryotic translation initiation factor 4E family member 3)
- Esyt3 (extended synaptotagmin 3)
- Faim2 (Fas apoptotic inhibitory molecule 2)
- Fat4 (FAT atypical cadherin 4)
- Fdft1 (farnesyl diphosphate farnesyl transferase 1)
- Fibcd1 (fibrinogen C domain containing 1)
- Fkbp1b (FKBP prolyl isomerase 1B)
- Gdf10 (growth differentiation factor 10)
- Gpr83 (G protein-coupled receptor 83)
- HBA1
- Hbb-b1 (hemoglobin, beta adult major chain)
- Hmgcs1 (3-hydroxy-3-methylglutaryl-CoA synthase 1)
- Htr1a (5-hydroxytryptamine receptor 1A)
- Htr5b (5-hydroxytryptamine (serotonin) receptor 5B)
- Idi1 (isopentenyl-diphosphate delta isomerase 1)
- Inhbb (inhibin subunit beta B)
- Josd2 (Josephin domain containing 2)
- Jph1 (junctophilin 1)
- Kcnc1 (potassium voltage-gated channel subfamily C member 1)
- Kctd4 (potassium channel tetramerization domain containing 4)
- Kit (KIT proto-oncogene receptor tyrosine kinase)
- Klk8 (kallikrein related-peptidase 8)
- Krt10 (keratin 10)
- Lamp5 (lysosome associated membrane protein 5)
- LOC100361360
- LOC100911349
- Nxpe4 (neurexophilin and PC-esterase domain family member 4)
- Hba-a3 (hemoglobin alpha, adult chain 3)
- Hbb-bt (hemoglobin, beta adult t chain)
- LOC691692
- Lpl (lipoprotein lipase)
- Lrrc24 (leucine rich repeat containing 24)
- Lss (lanosterol synthase)
- Ltk (leukocyte receptor tyrosine kinase)
- Marf1 (meiosis regulator and mRNA stability factor 1)
- Matcap1 (microtubule associated tyrosine carboxypeptidase 1)
- Mrap2 (melanocortin 2 receptor accessory protein 2)
- Mycn (MYCN proto-oncogene, bHLH transcription factor)
- Nhlh1 (nescient helix loop helix 1)
- Ninj2 (ninjurin 2)
- Nmb (neuromedin B)
- Nppc (natriuretic peptide C)
- Npy5r (neuropeptide Y receptor Y5)
- Nr3c2 (nuclear receptor subfamily 3, group C, member 2)
- Ntf3 (neurotrophin 3)
- Plch2 (phospholipase C, eta 2)
- Plk5 (polo-like kinase 5)
- Pou3f1 (POU class 3 homeobox 1)
- Ptpru (protein tyrosine phosphatase, receptor type, U)
- Pxmp4 (peroxisomal membrane protein 4)
- Rab3c (RAB3C, member RAS oncogene family)
- Rasd2 (RASD family, member 2)
- Rgcc (regulator of cell cycle)
- Jhy (junctional cadherin complex regulator)
- Ankrd48 (ankyrin repeat domain 48)
- Rimkla (ribosomal modification protein rimK-like family member A)
- Scn4b (sodium voltage-gated channel beta subunit 4)
- Sertm1 (serine-rich and transmembrane domain containing 1)
- Sfxn4 (sideroflexin 4)
- Sipa1l3 (signal-induced proliferation-associated 1 like 3)
- Slc2a6 (solute carrier family 2 member 6)
- Slc5a11 (solute carrier family 5 member 11)
- Smco4 (single-pass membrane protein with coiled-coil domains 4)
- Spry3 (sprouty RTK signaling antagonist 3)
- Sstr2 (somatostatin receptor 2)
- Syt17 (synaptotagmin 17)
- Thpol1 (thrombopoietin like 1)
- Tm7sf2 (transmembrane 7 superfamily member 2)
- Tnfrsf25 (TNF receptor superfamily member 25)
- Tram1l1 (translocation associated membrane protein 1-like 1)
- Trhde (thyrotropin-releasing hormone degrading enzyme)
- Tspyl4 (TSPY-like 4)
- Vbp1 (VHL binding protein 1)
- Zdhhc23 (zDHHC palmitoyltransferase 23)
